Organism: Homo sapiens
Source: Harmonizome dataset Carcinogenome Chemical Perturbation Carcinogenicity Signatures
Set type: small molecule perturbation
Association: gene-small molecule perturbation associations by differential expression of gene following small molecule perturbation
Measurement: gene expression by L1000 assay

Increased expression (908):
ST3GAL5 ALDOC DNM1 MCOLN1 STX1A ZDHHC6 TAC4 SKIC2 FOXO4 TBC1D10C PLA2G15 AMDHD2 PTPN1 H2BC12 CCND3 PIK3R4 LGMN HMG20B H2BC21 DFFA STXBP1 ALAS1 STIMATE GNAI2 NR1H2
CARMIL1 ARFIP2 HSPA1A TMEM50A ZFP36 TMCO1 CBR1 EGR1 POLD4 CGRRF1 RAB11FIP1 ADRB2 TERF2IP LSR TIMP2 SQOR MALT1 HMOX1 PNKP PPARD ABCF3 UBE2L6 NIT1 MNAT1 MLLT11
ABHD4 FCHO1 SLC25A4 CAB39 ATG2A WDR47 CCDC92 STUB1 GPR137B ANO10 PDE6D CNPY4 RPS6KA1 CLEC16A H2BC5 CDC20 OPLAH INTS3 TEX2 GPN3 TNFSF9 NFKBIE RPS6KB2 BCL7B NOSIP
WIPF2 PEX11A SLC25A44 SNIP1 CSRNP2 NME7 TCEA2 BNIP3L H2BC9 COG7 STAT3 HINFP H1-2 SIGIRR ERCC2 KLHL26 KHDC4 UNC93B1 LRPAP1 DNAJB1 SETD3 RBKS SCYL3 KCTD13 UNC13A
YJU2B ATP6V1D WDR44 RTN2 EPN2 STAT1 TREM1 CAP1 PIK3R3 PPP1R13B CALM3 FOS CASP9 KDM3A PIP5K1C RMC1 ZNF646 UEVLD DHDDS ABCA7 DUSP6 IGFBP3 CYTH1 TCFL5 KIF5C
TLE6 NFKBIL1 FKBPL MTERF3 CCDC71 ID2 RND1 GTF2A2 NRBF2 ORMDL2 CCL3L3 PHF1 USB1 UBE2W TIPARP TLK2 ASB6 SNAP29 SLC8B1 ZBTB48 PLCB3 H2BC4 HECTD3 ARL3 MAGEB2
HAT1 ZNF205 CCL2 GTF2F1 SPEG BAD FGD6 KCTD17 UCP2 DZANK1 H2AC6 CPM NECAP2 SAP130 MSH5 CHMP1A DHX29 CYCS ELAVL3 SQSTM1 RTN3 TYW2 APBB1 FAM131A USP8
TDRD7 NPDC1 ATP1B2 BORCS6 PAOX GOLGB1 ACTR6 PRKCD LSM1 GOLGA7 CLBA1 UBE3C GET3 RBBP5 WDR19 CDK7 ZNF696 CTR9 IFT88 FRS2 TNFSF12 CDK2AP2 MLF2 ADGRL1 PLPPR2
DYRK3 TESK2 ZFTRAF1 CDPF1 SHARPIN RAB3A TREM2 RSU1 DCAF10 DHX16 ARAP1 KIFBP ODF2 DYNC2I1 CHST8 DDN MTMR6 UAP1L1 LDHC RUBCN AAMDC PLPP6 SDK2 SMARCD3 TTLL3
ZCCHC14 TSPAN3 CREG1 USP19 MAST3 FASTKD5 GPR162 LRP10 UBE4A MARCHF2 USP20 CDK9 GRINA PRUNE1 GNG7 ZFC3H1 GDE1 ING1 NUP133 TOGARAM1 TNFRSF13B ROGDI ZKSCAN5 IRF3 SETD1A
SLC46A3 H2AC7 CDKN2D AARS1 PPFIA3 DPH2 CATSPERH H2AC25 AKAP8 DRC9 LIG4 PRPF18 SPSB3 SIN3B TAF1 ATP6V0B SNAPC2 RUSC2 CYP2A13 IQCC GET1 HS3ST2 DMPK CITED2 GSTP1
DAPK3 HPS5 ARID5A AKAP8L GRWD1 FTSJ3 GNB1L GNB5 GCDH UPF2 PITPNM1 RNF40 EML1 CYTH3 ETV5 PFKM ATP6V1C1 KLHL7 IL10RA RCE1 ADAM10 CEP57 ZBTB22 C2CD3 ATP6V1E1
UBE2S STX5 DCAF6 ATP6V0D1 RNFT1-DT MEF2D SLC25A14 MACF1 TOP6BL RNMT MLF1 OSTF1 KCTD5 PPP1R16B ABHD11 PIERCE1 CBX4 SMTN TRAPPC14 ASRGL1 MYT1 AHDC1 NDUFV1 MAPRE3 ADRA2B
VAMP7 ERI3 TESK1 SMIM44 EMD APH1B NFS1 CRK TRIM37 UBTD1 DRAP1 KATNIP RAB21 OBP2B SCGB1D1 INTS5 PSMD9 NCOA3 PKDREJ KIF17 DOK7 NTSR1 CACNA1B TPMT PDCD1
STXBP2 THAP1 GAL3ST4 CYTH2 GRB2 GDI1 SGMS1 CCL4 SH3BP5 ROM1 TCF15 BIN3 OTUD3 MAPK8IP2 PWWP3A ABHD6 POP5 RB1CC1 WDR37 CYP46A1 RECQL4 MTMR14 EBNA1BP2 TBXA2R ARHGAP33
VPS33B VPS11 CALM1 PLCH2 EPHX1 RSF1 WHR1 PICK1 SDF2 NRDC TUBA4A BBS10 SPATA2L ARF3 EXOSC4 JARID2 FABP3 TRPM4 TAF1C KLC3 MAP2K2 TBC1D15 AP5Z1 ALKBH4 HSPA1B
CAVIN3 EFCAB14 SIPA1 SCPEP1 CRIPT FERRY3 MARK4 GNA11 CALHM2 CYP11B2 FER ACOT7 DCAF15 GIPC1 TUSC2 OCEL1 RNFT2 MRPS10 COPS7A TM7SF2 ESS2 RRAGC VAMP2 SBDS UNC119
RIC8B PSMD2 FUCA1 CAV2 TWF2 DNAJB5 TASL GNS DDX49 AKTIP INTS8 TMEM59L KIAA0319 TSNAXIP1 FXYD7 CD180 CDK5R2 CALCOCO1 ARHGEF18 GADD45B METTL2A CEP131 TPPP TKTL1 PAFAH1B2
NAB2 MAN2B1 PLEKHO2 CD9 DNAJB4 GIT1 RARA CAND2 RBM6 YPEL5 FBXL15 CALCOCO2 EFCAB6 PHKG2 SSR3 BRF2 ANKS1A ZNRD2 SMIM7 MORN1 ENPP4 ATP6V1H TRIT1 SYP SLC9A5
ULBP2 ICAM5 PIAS3 MYO5A KBTBD4 IFT57 TRAFD1 IQCE CCDC106 GPATCH3 ARHGAP25 TRIM62 SEPHS2 MOSPD3 ZNF143 SAP30L RAB8B SPA17 DNAH7 GRN ABCB8 GPN2 SLC50A1 SHC1 BICRA
MYLIP MAP3K3 NAPSA PTP4A3 RNF167 CNNM4 OSTM1 BBS7 SERGEF CLPTM1 TTC12 UFD1 SF3B4 ADGRD2 FIG4 ORC4 BSCL2 NPHS1 EFHC1 GSTT2B DRC11 CPSF4 HCFC2 TMEM160 HSPA2
SYNGAP1 TSPYL2 HPSE FBXO46 CELF3 RASA4B SENP2 KCNJ4 LIAS PLA2G7 NPHP4 TRNAU1AP ABHD8 LAMC3 TRIM11 ARPIN-AP3S2 GPATCH2L ZNF7 ADO TAF12 MTCH1 APEH RPS6KC1 IFT27 DCAF7
KATNB1 TAF2 CEP70 SMU1 NME5 IFI6 MLEC PPP1R10 TRAPPC4 TEFM PPP2R5B LAIR1 CFAP45 LDB2 TSPYL5 SOX2 FKBP6 ETV6 FBXL6 SPATA7 ZMIZ2 TPST2 DPF1 SLC2A6 HPCA
VRTN PDE1B PXMP4 CWC25 MRNIP MADD RGPD1 SRP54 ISG20L2 FAM174B HDAC5 VAMP4 RAB4A ZNG1A THEMIS2 SDHB PBXIP1 PRKACG GPAA1 PIM2 FOXC1 SPAG8 MGST3 PDLIM7 IZUMO4
NXPH4 ARL8B ZNF14 ACAD10 ATP6V0A1 ACOT8 TMEM184B BBS4 ACP5 LRCH4 MUS81 OGA H2BC11 FAM131B CD81 WRAP73 SLC52A2 C6orf89 GM2A GPBP1L1 UBR5 DNAJC8 TUBB4A CLSTN3 EHD4
EHBP1L1 AMN TUBD1 NEU2 WHRN SPATS2 SAFB2 POLG2 OBP2A XAB2 CPT2 LTC4S MKLN1 HNRNPH2 GAB2 PIGQ VAC14 PAFAH1B3 SEC61A2 C1QB CABP1 CIB1 KCNH4 UBXN1 UQCRH
IRAK4 PCSK1N MAP1S JAK1 ZNF629 KRT3 SNAPC1 DCLRE1B LINC02762 GNA14 MSRB1 ABCA3 DNAJC24 DBNDD2 MAPK3 DCTN3 RPP38 NUCB2 PI4K2A LIN37 FAM50A PI4KA BAMBI CDH15 PMM1
RSPH6A NCAPD2 CUL9 LTBP4 TNRC6B ZSWIM8 ERCC6 XYLT2 KIF3B PTPRE IDH3A KRI1 KIF2C DNAAF8 ASMTL RAB6B NUP107 SMYD3 ADIPOR1 DNALI1 NLGN3 EFNA3 DVL2 MKNK1 CCL14
LY6H PIK3R2 FAM110D FAM117A SLC9A3 CSNK1G1 DUX4 TMEM231 PRKCZ IFT81 OXCT2 CCDC28A BCL10 CUEDC1 SDHD LILRB5 BTG2 FUBP3 PRKCB IRF9 IFT46 ANAPC2 ADAP2 NDUFB7 SUGP1
TP53TG5 NOTCH1 NFIL3 ZNF768 CYP21A2 ALX3 INTS12 RIMS3 SPEF1 PARD6A GOLGA2 SEMA6C CCNA1 IER2 BBC3 AP1B1 TBC1D17 CDC40 DLL3 APBA1 SPAG9 EGR3 CDK20 GSDMD OSBP
CDC45 CHERP MVP SLC9A1 PCMT1 PTMS RAC2 ASCL1 PRR14 RASA4 RPS6KA2 RNF13 ARC NDRG1 TSEN34 FUT5 CMC2 ANKRD12 IP6K1 INKA2 NAA40 PEX16 RTL8C TTC33 GABARAPL2
MEGF8 CPT1A WFS1 SH3BP1 GFOD1 KLHDC4 MS4A4A KATNA1 ASTE1 CEBPE ARMCX5-GPRASP2 CSF3 LCMT1 GLB1L RAB6A PDE2A AVIL IDUA RHOT2 LDHD SCAMP5 MRPS22 MAFK HLA-E SLC13A2
MAD2L1BP ZNF35 NPR1 CATSPER2 IER5 UBE2Q1 ZNF34 PPP2R5A MPPED2 DGCR6L ARVCF PIK3C2A HEXIM1 KCNAB2 FBXL18 ICAM1 DUSP14 ALKBH1 ITGA7 AGO1 ABCC5 TP53BP1 YIPF5 TMEM127 HSD17B10
TAOK2 SPATA2 SLC17A7 RNF25 VPS9D1 TIGAR RAB31 CCIN SLC30A9 RING1 DOHH POLR1A INSR SIK2 DOC2A FBXO2 AMZ2 TTLL7 CYB561 COG4 MRM2 DNAH3 TRPS1 HSPBAP1 CYTH4
FBXO3 CFB TCN2 FUT7 DNAI4 HUNK EIF2B2 PRKD2 TARS2 TFCP2 SMPD3 LRRC42 OSBPL9 DDX43 GBA1 ZNF277 DAZAP2 KLF7 DNAI1 R3HCC1 P2RY2 SYT1 CSRP1 PPME1 AKR7A2
CHD8 ZNF197 ATG101 RUNDC3A SMG8 LEMD3 MICB SLC35A3 CACNA2D2 CLDN3 PDZD2 GBX1 PSMD13 BCL2L10 NTRK1 ST6GALNAC4 VSX1 SYT12 LRRC49 CMTR1 CHRNE EIF4G3 MACO1 SALL2 IFT38
HPCAL4 PANK4 WDR26 TRAF6 CRIP2 RPS6KB1 ARID4A GSDMB

Decreased expression (696):
HMGA2, ETFB, SLC5A6, KEAP1, ADI1, DSG2, PLOD3, RPIA, PGM1, SLC35F2, FIS1, DERA, CCDC86, PSMG1, MYC, PCCB, TIMM9, CRYZ, TRIB3, CDK4, UBE2C, TLCD3A, RRAGA, FOSL1, CD320,
DCTD, STAP2, PCBD1, CNDP2, CCNA2, DNAJA3, SUV39H1, NFKBIA, B4GAT1, GDF15, HEATR1, CDKN1B, LOC124907782, TARBP1, SLC7A5, TCERG1, PLEKHJ1, SOAT2, FGFR4, ITGB5, PCK2, FHL2, GNAS, MAPK13, IGF2BP2,
TMEM97, SPAG7, FAIM, RAP1GAP, PLK1, DHRS7, HACD3, PPP2R3C, TSPAN4, SCCPDH, TNFRSF21, ENOPH1, ACOT2, GTPBP8, BDH1, PCNA, POLE2, ACOD1, MGST2, NNT, MICALL1, F5, AURKB, ASPSCR1, ECH1,
GLOD4, PAICS, CCNB2, ASGR2, PGAM4, TATDN2, FBXO7, FXN, A1CF, TMEM109, APOA2, MRPS16, ALDH18A1, CASP7, TPM1, TM9SF3, PYCR1, ERBB3, AHSG, ITIH2, SLC25A13, LRRC41, NUP85, LSM6, VDAC1,
PSMB10, APOH, ZNF274, RFNG, ANXA7, AMBP, CPNE2, FOXM1, CHEK1, SENP6, AGMAT, ZBED1, PFAS, APOB, PPARG, ALDH5A1, PROS1, TLE1, TIMCC, MRPL12, DCK, KANK1, TSPAN6, MBNL3, TEAD4,
SCRN1, EPS8L3, ANAPC1, SERPIND1, SERPINA1, URB2, IGFBP1, ISOC1, HSPD1, GBE1, NME1, NEK3, MYLK, POLR2I, GSTO1, SORD, KIF11, DECR1, USP11, TUBB6, TCTN1, APOA1, IFRD2, LMNB1, GFPT1,
ERO1A, MZT2B, SLC2A1, FAM216A, NRIP1, PYGL, NETO2, TF, ATIC, BNIP3, DUS1L, ANP32B, PHF2, HADH, TRMT11, GAS2, GNPDA1, EXOSC8, UBE2E1, CPB2, COA3, SNRPA, SH2D4A, CTDNEP1, SRC,
ICAM3, PACSIN3, USP22, SMYD5, NOP14, PHF11, SRMS, SPTAN1, NCK2, EVPL, IVL, CMPK1, PUS1, NDUFB2, MYBL2, ORM2, IARS1, FCN1, BMPR1B, SMAGP, UBA2, SSUH2, SYPL1, CCT7, QTRT1,
MZT2A, TP53I3, ZHX2, HSPB1, AVEN, FBF1, SLC6A9, MXRA8, HPD, FCER1A, RBP4, ROBO1, KIF15, GTPBP6, NSMAF, IBTK, NIPAL2, CD99, TIMELESS, MTR, TNIP1, MAP7, ONECUT2, CUL1, KRCC1,
ST6GALNAC2, HDAC2, SACM1L, ALG5, ASB9, AIMP2, CTSE, CLPX, SERPINA7, FAT1, KCTD15, ZFY, IDE, CAPN15, C5, RABEPK, ASGR1, XIAP, ANXA6, PSAT1, TP53, LPGAT1, SLC22A11, TXNDC5, SPRY2,
POLR3E, NFE2L2, PEF1, ZIM2, HSPE1, CDK2AP1, SLC2A10, SELL, IFNGR2, AZGP1, GAR1, TTF2, CARS2, POLR3D, ZNF586, PTPN3, DCAF17, VIL1, PLBD1, PPP1R8, THOC1, PFKL, PUM3, HJURP, MBL2,
CCL15, NLE1, MGMT, SREK1, RRS1, UBQLN2, ACOX1, EML4, MTHFD1, SMARCAL1, CKAP4, TOP2A, MRPS2, PDIA5, FBXW4, QPRT, KCNK12, CHPT1, LYRM1, ATXN10, SUMO4, CLN6, EPB41L4B, TMED5, NT5DC2,
ACSS3, ERBB2, FBXL4, CDK6, LRRC61, CLDN1, LARS2, ASPM, MPDU1, VRK2, CDC25A, LSM7, TYMS, C1QBP, MAP4K4, SRSF4, UGGT1, HLF, SDC2, ARSL, MATN3, RIPPLY3, HNRNPA3, TTLL12, PTCD3,
REG3A, SLC2A2, RCL1, TOR1A, SEC23A, IPO5, PON2, MORC3, PDLIM1, RCC1L, CST3, TIMM13, APOC3, GPX2, SLC7A1, GTSE1, RIOX2, ACSL6, SMAD3, CSF2RB, DDX56, SNX5, VAMP5, LGR5, PEG3,
PHKA1, CHAD, NUP88, TM4SF5, RBM15B, NID2, SNX17, UTP20, SULT2A1, ITPA, NHP2, SERPINA6, GTF2IRD1, DUSP9, SIAH2, FBN1, SOX5, PMF1-BGLAP, RPS6KA3, KRT13, TFDP1, GRID1, RNF43, CA9, TNPO1,
MRPL15, STK25, SERPINC1, FGFR3, IL4R, SPIN2B, LOC102724594, HOPX, DNPH1, NR2F6, PAX6, AURKA, RHOBTB1, MAK16, ERLIN1, KLF3, NIT2, NDUFAF4, MORC4, SLC20A1, HTR1F, RBX1, TXNDC15, IHH, MAPK1IP1L,
CRELD2, CTNNA3, MYO19, CHD1L, PNO1, HDDC2, DUT, ALDH3A1, LYZ, SIRPG, TFF2, RCN1, ADSS2, NOP16, MANSC1, IGSF1, ZBTB38, COMT, STAT6, PDIA3, SSBP1, MRPL19, APLNR, RNF128, AIMP1,
GNL3, SPARC, PDCD5, HMGCS1, WDR43, ENTPD6, YAP1, POLE, DEK, MLH3, GGH, ENOSF1, COMMD10, TNS3, LRIG3, ATP7B, PHC2, CCT5, DHFR, DNAJC5, SPHK1, REEP5, ACY1, PPIC, CCND1,
PSMA3, EPHA2, SLC25A2, HLA-DRB4, EXOSC5, WDR77, MADCAM1, TNMD, G6PC3, ANKRD44, NUP54, LAMC1, NME2, AK8, URM1, CTPS2, CASC3, DEPDC1, LUZP2, GTF2H5, BAZ1A, IRAK1, LOC100652777, RAD23B, FBL,
RBFA, IL1RN, ATRAID, CAMK2N1, DARS1, SGSH, CX3CL1, ITGA2, MTARC1, SGCG, PPIF, COL2A1, NCOR1, CYTL1, WEE1, RELN, GALE, PPRC1, TMEM43, NMT1, MRPS7, ADH6, UFC1, EEF2KMT, CDK1,
ANK1, SLC6A12, CNPY2, VGLL4, FST, CUL4A, NFKB1, CNPY3, CAPZA1, SEC61A1, MAPK6, MTTP, HOXB9, ZMYND11, PARP16, MTG1, FERMT1, GNG4, MYBBP1A, IL36RN, NUBP2, PUF60, S100A9, MAT1A, PXMP2,
PPM1H, TTR, POF1B, PPIP5K2, CAAP1, PRDX4, FOXN3, LIN28A, KIF18B, HHIPL2, MELK, ODAM, S100A13, ANKRD34C, SHMT2, CYP1A2, PCLAF, FAM169A, DUOX2, MRM1, PRPSAP1, PIH1D1, RXRG, CDK5R1, IGF2,
SRPX2, ABL1, VPREB3, FOXRED2, ZNF282, THOC7, CRTAP, SLC1A5, GLRX, NXT1, MMP8, ANXA4, PCID2, CMAS, CCL19, C2CD2, ELAVL2, GTF2I, GATA4, ZWINT, PRDM13, COXFA4L2, CNIH1, NCAPH, RHBG,
TM4SF1, IL22RA1, UNG, PARP2, APOBEC3A_B, PROSER1, TAL1, ABCC6, ATP5ME, ERN2, PIEZO1, ATP5MC1, MED4, SETMAR, ICE2, CCNJ, ORM1, ITPRID2, SPRR1A, NME4, CA5A, FBXO5, TRPC3, RFC3, NHEJ1,
PARP4, CASP8, GPA33, SPTBN1, DAZAP1, GSTM3, EHBP1, PDGFC, UBE2E3, HAS2, OGFOD3, TMPO, PFKFB1, MANEA, SEPTIN11, SLC25A15, NID1, PRRC2B, VPS54, ABCE1, VAV3, USP3, ATP5MF, UGT2B10, COL9A3,
CRCT1, CPE, CHRM5, KATNBL1, FABP1, DUSP3, ACSL5, CCR8, MRPL24, SLC39A2, NCSTN, HACD1, LOC124907012, HMGB1, MRPS35, TPGS2, ADORA2B, COL6A3, TJP2, GPC3, CHURC1-FNTB, AGTR1, PPM1F, NEDD4, SEPTIN8,
VCAN, ZFP30, SRSF7, ALDH1L1, CYP3A4, QDPR, MRPL23, TMED3, RNF144A, PCIF1, RAB11FIP2, MARCKSL1, CPA4, APOL1, ATP10B, KCNE2, HNRNPA2B1, MCCC2, HNRNPDL, GNG5, CLEC7A, DICER1, WDR12, ITGA2B, HINT1,
PIGP, SEPTIN9, ARPC3, ADM, PRRG1, DKK1, TIA1, FASTKD2, SLC27A2, ACYP2, ADH1C, SLC35B1, FTSJ1, TAF15, PTK6, SPDEF, VOPP1, SMYD2, TMEM147, USP7, MTNR1A

Gene list: CRCGN013_HEPG2_24H:N14
vorinostat 10.66 um perturbation at 24 h in HEPG2 (Carcinogenome)
